Organism: Mus musculus (genes given as human orthologs)
Source: ChEA3 benchmark signatures
Content: genes that go up after a single transcription factor is knocked out, knocked down or overexpressed (GEO study)

Genes (320):
ARR3, SEC23A, SNHG4, FKBP9, TRAPPC10, INHBB, SVIP, FBXL14, POLR2G, SLC35G1, H2BC13, PCP2, NEDD4, UNC80, PDHA1, SLC36A4, TRMT61B, THUMPD1, POLE4, RSL24D1, HK2, NOTCH2, EYA1, SLC24A2, EAPP,
YTHDC2, RTN4RL1, MYOCD, ZBED6, CBFB, GULOP, CNGB3, TAFA3, RERG, DCT, TUFT1, KCTD9, LRRC4, MYLK, CACNA1H, RB1, PARP2, SELENOP, CHKB, ECE1, OGT, H2BC21, SLC1A7, GJA1, MAP6,
ERCC3, SUMF1, ATP6V1A, NDUFA9, PWWP3B, H2BC27P, WDR82, VKORC1L1, XIST, SOS2, GNAT2, GABARAP, NFKBIA, CHGB, RHOBTB1, WDR31, ELOVL2, RAPGEF2, ACBD6, PCDH15, APOE, CROT, PARD6B, PSIP1, FBXL5,
HIGD2A, MLXIP, PNPLA3, HSD17B12, LBR, ADCY2, ZDHHC14, FEM1C, RPL27, CNST, GZMM, PBX3, ACKR4, CSRNP2, INAFM2, BCAT1, PCDHA2, TMBIM6, KLHL5, NEGR1, MORC3, CKB, CCDC136, GAR1, RPL5,
TMSB4X, RAB33B, ERICH6, TRHDE, TET1, ELOVL5, KCTD10, SGK1, RASGEF1B, SLC35F5, RASA2, MOXD1, SCG3, GABARAPL1, FTH1, USP2, KCNE2, SLC30A5, TMEM245, CLCA3P, PRDM8, DPY19L4, SLC71A2, PRICKLE2, NECAP1,
TLE3, TTR, RNF115, ABHD3, MTNR1A, CWC15, KIF13A, CFDP1, FAM169A, SMUG1, HSPA5, NRCAM, UBE2Q2, WWC1, CSTF2T, GUCA1A, SMIM13, CADM3, ISG20L2, GAS2, KLHL4, HSPB6, CLIC4, DUSP16, STX7,
FMN1, GDPD3, GPR155, SPRYD7, MTUS1, ABCB4, SRSF5, SMIM14, NPTX1, VAMP4, DDHD2, TRIM13, ST3GAL3, PDE6C, SLBP, MYO1H, DNAJB9, GLYR1, UBL3, UEVLD, GRSF1, OPN1SW, EGR1, AHCYL2, MED10,
KLF10, SIRT1, TOMM20, ATP10D, CALU, OTOP3, SLC17A7, JAM3, OTUD7A, EIF1, WSCD2, BACH2, ARRDC3, CEP170B, LRIF1, COG3, PEG10, SNRPD1, ETFRF1, OSTM1, CLCN3, GALNT13, EML4, PARP12, ADRB1,
CALM1, RIPPLY3, CASP7, SIX6, SLC49A4, MB21D2, MEGF9, RREB1, FNIP2, FGFBP3, PAQR3, ZNHIT6, METTL9, IL18, SMPDL3A, SLC6A6, TFDP1, PALS2, CLTB, MAGOH, CTSS, KLHL42, GPAT3, CCDC43, RPLP1,
SPHKAP, GCKR, SPCS2, LRP12, CXXC5, AKAP11, PTER, PANK1, MEX3B, CCKBR, DUSP5, FUBP3, ALDH3A2, INSM2, NACA, MPPE1, YWHAZ, EGR2, EPHA10, FABP7, PHLPP1, OTX2, STX12, TM9SF3, DNAJB2,
RER1, STRIP2, NAP1L2, OLFM1, PDE8A, RMND5A, LGALSL, GSDME, SV2B, ME1, GEM, B2M, HNRNPA1, PIGP, RTKN2, USP46, FOS, AMFR, CHRNB4, PNP, SRP9, CAMK2B, EIF4A2, FAM171B, LIG1,
GNGT2, SALL3, HOPX, SWI5, H2BC4, GUK1, CEP20, ACSL3, GNB3, EN2, SOCS3, TOB1, ANK1, PRMT8, PLPP5, ABCG1, PLEKHB2, RANBP9, ENOPH1, ERH, RO60, H2AC25, TET2, MAB21L1, TMEM158,
NHLRC2, SLC7A5, HNRNPH3, SPTSSA, CCNL1, AMPD2, PDE6H, CFAP36, PTGDS, COL4A5, BMP2K, HARBI1, MIER3, HILPDA, IDH3A, TRAM1L1, CD83, IFRD1, RIIAD1, CRYBG3

Experiment: NRL DEFICIENCY MOUSE GSE4051 CREEDSID GENE 265 UP
